CPC004 MCF7 6H-colforsin-10.0
Homo sapiens, Enrichr library LINCS L1000 Chem Pert

Set type: genes differentially expressed after treatment with a drug or compound
Resource: https://clue.io/

Up-regulated or higher (65):
SNX6, GOSR1, CRB1, BLNK, NPRL3, ARPC2, SOS2, DPF2, BLOC1S1, HARS1, AP1S1, CASP6, PLS1, PROS1, AKR1C1, MAPKBP1, PTGDR, CCR9, DKFZP434A062, CRY2, ACOX3, INTS3, APEH, DKK3, CASKIN2,
IPO9, KAZN, GLI2, BHLHE40, SOX11, CAPN10, ZXDB, BMAL1, UTP25, HESX1, GNB1L, AMACR, UCP3, ELF4, CTAG2, TDRD3, HNRNPL, EFNA4, LRBA, CARMIL1, EHMT1, CDC14A, LAMP2, CCL5, PPP2R5D,
GBE1, FUBP1, PTPN12, BFSP1, DNAJC6, DYNC1LI2, CCDC144A, GNG5, AKAP13, RAB21, ARID1A, DMAC2, HNRNPH2, H2BC8, AMDHD2

Down-regulated or lower (17):
CASP1, CCDC33, CCDC40, CLEC1B, DHRS2, DNAJC4, DOCK6, DPYD, FAM120A, GAPDH, IGFBP1, IGFBP2, LPCAT4, PDIA6, PFKL, PRB1, PSMC6
